# Allantoin_SNU-423

Organism: Homo sapiens
Source: Harmonizome dataset Tahoe Therapeutics Tahoe 100M Perturbation Atlas
Set type: drug perturbation
Association: gene-drug perturbation associations by differential expression of gene following drug perturbation
Measurement: gene expression by RNA-seq

Allantoin perturbation in SNU-423 cell line (Tahoe Therapeutics)

Increased expression (100):
FN1, GAPDH, MYH9, SERPINE1, HSP90AB1, EEF2, RPS6, FTH1, FLNA, ANXA2, SMAD3, PABPC1, HSP90AA1, MARCKS, EEF1A1, COL6A3, SPARC, MYOF, ICAM1, DCBLD2, NAV2, SDC4, HIF1A, ELL2, PKM,
LOC112694756, ITGB1, UGCG, PHLDB2, MKI67, TGFBI, SPAG9, HSPA8, KLF6, HSPD1, SOX9, YWHAZ, TBC1D8, YBX1, DUSP5, PPFIBP1, EEF1G, ARRDC3, PCBP2, NUCKS1, TNIP1, CTNNB1, APLP2, AHNAK, TGM2,
CENPF, TUBB, NEDD4L, SYAP1, EPAS1, LDHA, EZR, NONO, TIMP2, SCD, POTEF, PRKDC, RTN4, DUSP10, SPTBN1, MSN, SEPTIN9, BHLHE40, MATR3, EIF4A1, ITGA3, RB1CC1, EIF1, TXNRD1, MICAL2,
FMN1, SF3B2, ZNF608, FNDC3B, TXNIP, TAPBP, SH3BP4, ZMIZ1, RPS19, SVIL, SHB, ITGA5, ANKRD1, TOP2A, BCKDHB, BCL9L, CTSA, PNRC1, ATP2B4, XPO1, TKT, LGALS3BP, VDAC1, THBS1, RPL7A

Decreased expression (100):
- KCNMA1 (potassium calcium-activated channel subfamily M alpha 1)
- IQCJ-SCHIP1 (IQCJ-SCHIP1 readthrough)
- GLIS3 (GLIS family zinc finger 3)
- GBE1 (1,4-alpha-glucan branching enzyme 1)
- CDH13 (cadherin 13)
- MAGI2 (membrane associated guanylate kinase, WW and PDZ domain containing 2)
- GRIN2A (glutamate ionotropic receptor NMDA type subunit 2A)
- PDE10A (phosphodiesterase 10A)
- IGFBP3 (insulin like growth factor binding protein 3)
- SOD2 (superoxide dismutase 2)
- HSPA5 (heat shock protein family A (Hsp70) member 5)
- SDK1 (sidekick cell adhesion molecule 1)
- FRMPD4 (FERM and PDZ domain containing 4)
- AGAP1 (ArfGAP with GTPase domain, ankyrin repeat and PH domain 1)
- HMGA2 (high mobility group AT-hook 2)
- PAPPA (pappalysin 1)
- HSP90B1 (heat shock protein 90 beta family member 1)
- DST (dystonin)
- IMMP2L (inner mitochondrial membrane peptidase subunit 2)
- TANC2 (tetratricopeptide repeat, ankyrin repeat and coiled-coil containing 2)
- AFF3 (ALF transcription elongation factor 3)
- DIAPH2 (diaphanous related formin 2)
- ZCCHC7 (zinc finger CCHC-type containing 7)
- CD44 (CD44 molecule (IN blood group))
- RAI14 (retinoic acid induced 14)
- AKT3 (AKT serine/threonine kinase 3)
- HLA-B (major histocompatibility complex, class I, B)
- RBMS3 (RNA binding motif single stranded interacting protein 3)
- TPT1 (tumor protein, translationally-controlled 1)
- ZMYND8 (zinc finger MYND-type containing 8)
- INTS6 (integrator complex subunit 6)
- EGFR (epidermal growth factor receptor)
- MMP12 (matrix metallopeptidase 12)
- HDAC9 (histone deacetylase 9)
- SPDYA (speedy/RINGO cell cycle regulator family member A)
- UBE2E2 (ubiquitin conjugating enzyme E2 E2)
- ADAM12 (ADAM metallopeptidase domain 12)
- PTPRK (protein tyrosine phosphatase receptor type K)
- SUPT3H (SPT3 homolog, SAGA and STAGA complex component)
- SAMD3 (sterile alpha motif domain containing 3)
- EFNA5 (ephrin A5)
- MACF1 (microtubule actin crosslinking factor 1)
- CADM1 (cell adhesion molecule 1)
- VIM (vimentin)
- NCKAP5 (NCK associated protein 5)
- NABP1 (nucleic acid binding protein 1)
- ZFP36L1 (ZFP36 like 1 zinc finger CCCH-type)
- SOX5 (SRY-box transcription factor 5)
- CASK (calcium/calmodulin dependent serine protein kinase)
- ARFGAP3 (ARF GTPase activating protein 3)
- ABI3BP (ABI family member 3 binding protein)
- SIPA1L1 (signal induced proliferation associated 1 like 1)
- BTG1 (BTG anti-proliferation factor 1)
- LPP (LIM domain containing preferred translocation partner in lipoma)
- PTPN12 (protein tyrosine phosphatase non-receptor type 12)
- RBPJ (recombination signal binding protein for immunoglobulin kappa J region)
- TMEM132D (transmembrane protein 132D)
- KYNU (kynureninase)
- IL1RAPL1 (interleukin 1 receptor accessory protein like 1)
- BNC2 (basonuclin zinc finger protein 2)
- FBXL7 (F-box and leucine rich repeat protein 7)
- ENO2 (enolase 2)
- ZBTB20 (zinc finger and BTB domain containing 20)
- ZSWIM6 (zinc finger SWIM-type containing 6)
- GNB1 (G protein subunit beta 1)
- HERC4 (HECT and RLD domain containing E3 ubiquitin protein ligase 4)
- P4HB (prolyl 4-hydroxylase subunit beta)
- DPYD (dihydropyrimidine dehydrogenase)
- RABGEF1 (RAB guanine nucleotide exchange factor 1)
- CANX (calnexin)
- CLMP (CXADR like cell adhesion molecule)
- TTC28 (tetratricopeptide repeat domain 28)
- RPL9 (ribosomal protein L9)
- KDM4C (lysine demethylase 4C)
- NHS (NHS actin remodeling regulator)
- ATXN1 (ataxin 1)
- ZHX2 (zinc fingers and homeoboxes 2)
- RBFOX1 (RNA binding fox-1 homolog 1)
- ATG7 (autophagy related 7)
- PRKG1 (protein kinase cGMP-dependent 1)
- PHLDA1 (pleckstrin homology like domain family A member 1)
- ARHGAP22 (Rho GTPase activating protein 22)
- OSBPL8 (oxysterol binding protein like 8)
- PGM3 (phosphoglucomutase 3)
- HLA-E (major histocompatibility complex, class I, E)
- NDRG1 (N-myc downstream regulated 1)
- RPL37A (ribosomal protein L37a)
- INHBA (inhibin subunit beta A)
- TMSB10 (thymosin beta 10)
- EPHA6 (EPH receptor A6)
- ADAMTS12 (ADAM metallopeptidase with thrombospondin type 1 motif 12)
- ANKS1B (ankyrin repeat and sterile alpha motif domain containing 1B)
- FBXO11 (F-box protein 11)
- KAT6B (lysine acetyltransferase 6B)
- MYCBP2 (MYC binding protein 2)
- C6orf62 (chromosome 6 open reading frame 62)
- RIGI (RNA sensor RIG-I)
- COL8A1 (collagen type VIII alpha 1 chain)
- EHBP1 (EH domain binding protein 1)
- ZFYVE16 (zinc finger FYVE-type containing 16)
